Organism: Mus musculus
Source: Enrichr library HDSigDB Mouse 2021
Set type: gene signatures collected for Huntington's disease research
Resource: https://www.hdinhd.org/

Genes (15):
- Brd2 (bromodomain containing 2)
- Canx (calnexin)
- Cavin2 (caveolae associated 2)
- Coil (coilin)
- Fip1l1 (factor interacting with PAPOLA and CPSF1)
- Hdac2 (histone deacetylase 2)
- Ints3 (integrator complex subunit 3)
- Iqsec3 (IQ motif and Sec7 domain 3)
- Pcf11 (PCF11 cleavage and polyadenylation factor subunit)
- Pgp (phosphoglycolate phosphatase)
- Prpf4b (pre-mRNA processing factor 4B)
- Rab21 (RAB21, member RAS oncogene family)
- Rock2 (Rho-associated coiled-coil containing protein kinase 2)
- Rogdi (rogdi homolog)
- Vdac1 (voltage-dependent anion channel 1)

Gene set: Insoluble Proteins Decreased In Striatum Of 12 Wk R6/2 Mice Vs WT PMID29166617
Study: PMID:29166617
